Organism: Homo sapiens
Source: Enrichr library HDSigDB Human 2021
Set type: gene signatures collected for Huntington's disease research
Resource: https://www.hdinhd.org/

Genes (1410):
SNED1, AGMO, LSMEM1, KCNQ5, ERCC3, AGO3, TMC8, TSHZ1, TNFSF10, CHRM3, MAP3K2, ECEL1, ARHGAP24, RSPO3, ADAM20, ACP3, PHKA2, METTL25, CLCNKB, PLD6, GPR155, PAMR1, KLHL29, TBC1D2B, GNAI1,
MEOX2, HOXD10, SMOX, FRG2B, PARP8, NCOA7, IGSF1, MMP9, SULT1A1, KIAA2013, KRTAP10-12, HLA-DMB, ZNF469, CNTN4, JADE2, PDLIM5, CES4A, BIRC8, FLCN, AGTR1, CPE, KCNN3, PLXNA3, ALCAM, IGFBP7,
FAM114A1, TSPAN9, RBPJ, CASP5, DUSP2, SFRP1, NR1I3, OR52B4, RPS20, CCDC141, PTGDS, GSTM5, MBOAT4, PON3, HSPA1B, PALMD, TIMM9, TEX36, LIMS1, RPL28, GPR176, CD63, ANXA2, OPCML, ADGRG2,
TLL2, CEBPB, NMUR2, SPRY3, CHADL, DIAPH2, VSIG1, LTBP4, KLRC4-KLRK1, PDE4A, HCN1, BRPF1, WIF1, CCDC175, OR5L2, NPY1R, PRKCA, ST7, PYHIN1, LPP, CYSLTR1, ISLR, SELPLG, ARHGAP18, MGAT4C,
CHI3L1, COX6C, LENG8, VEGFA, MMGT1, KCNE4, ZFAND2B, CASP8, SLIT3, TSHZ2, RPL37A, WDSUB1, UBA7, ARID5B, CLK1, INTU, NPW, AMMECR1, FAM131A, SGCD, THRA, TNMD, SMCP, C1GALT1, CRIP2,
POLR1D, RAP1BL, ANXA2P2, JAK3, ARL9, RNMT, SFXN5, MAGEB1, FAM241A, STING1, IL1RAPL1, DEPTOR, CLSTN3, MRGPRE, PRPH, THRB, YPEL3, CD52, TDRD1, PLP2, MIR127, KCNJ15, ATP11B, TRPA1, KMT2C,
CMKLR1, LGALS3, PPIC, POU6F1, BMP5, VCL, RPL36A, OR1D4, MCTP2, MEF2D, LRRTM1, DEPP1, ZP3, TIMP2, XYLT1, XIAP, KRTAP10-9, RTN4RL2, HOMER1, KCNB2, GALNT11, CLCN5, LTBR, CALHM2, ICA1L,
ETNK1, ZNF512B, KCNV1, MIR154, ABCA5, TPM2, SIRT2, XCL1, EYA4, CDKN2B, SH2B3, GABRA2, IL1R1, MIMS1, SMIM3, LRFN5, NR1D1, UHMK1, FMN1, TCAF2, IL11RA, KATNA1, MANBA, ANGPT2, DOCK11,
MICB, ASMT, PRSS1, PPP1R13B, KCNMA1, MIR675, SLCO6A1, ERO1B, INSM2, SLC35G6, AVPI1, CAMK2D, KRTAP10-6, RLBP1, USP32, SMOC2, MIR24-2, LPIN1, RPL36, IL27RA, BDKRB2, TGFB3, MCF2L, TAGLN2, DPY19L2P2,
MZT2A, ZC3HAV1L, CDKL2, NRBP2, MIR23B, SLC17A9, CSRNP1, LRRK1, KRTAP10-2, PDE7B, FZD4, HCAR2, GUK1, RIMS1, NEU1, SNAPC1, ALDOC, DLC1, MKX, WDR44, PDP1, RAB20, ANO6, ACCS, GRINA,
PIWIL1, BCAM, OR2T4, G0S2, MPZL3, BRI3, ASB11, NKAP, HSPA8, SHC4, FARP2, DSCAML1, NTNG1, AVIL, TC2N, UAP1L1, OLFM3, GEM, UCKL1, INSIG1, PRL, RAB9A, KRTAP19-1, COL12A1, ALDH1A2,
ERRFI1, HK3, OR8B12, OR2A1, MT2A, MSANTD3-TMEFF1, TMEFF2, CNMD, COX6B2, LAMP2, SLC36A2, TMSB10, SLC35E1, PODN, CATSPERE, COL9A3, FRG2, RSPO4, EMB, TRPV2, IL31RA, BCL3, ADAMTSL5, FHIP1A, FSTL5,
DMD, MIR143, AHNAK, LRTM3, IRX6, NAV3, GALNT4, MED14, CSGALNACT2, SLC30A8, PMP22, STIM2, PPP1R3C, CACNA1C, RCOR1, NXPH4, CRACDL, STARD9, PRG3, KDELR1, RLN3, SH3BGRL3, MAFK, RSF1, STEAP4,
MT1X, GNG11, TCEAL3, RAB22A, SARNP, MYLK3, ACTL7A, HTR2A, JMY, SAMD5, EIF4A2, BDNF, DR1, PTN, SNX9, TFPI2, PPP3CC, FCGR2C, IGSF9B, MMP13, INTS6L, P2RX1, RBMX2, LCN10, MIR129-1,
HSPB7, PDZRN4, GNL1, MAMSTR, PTGFR, GZMA, SRPX2, DDIT3, STAG2, CSRNP3, FER1L4, NUP58, APBA1, FNIP1, OR2A4, CIDEC, MAGEB4, MIR100, VLDLR, SLC35G5, DPY19L2, GABRR2, GLCCI1, HAPLN3, PRG4,
CLEC1A, TCP1, UNC13A, TRAF3IP2, CSPG4, TAS2R50, INSL5, PTGER3, CYP24A1, SEMA4A, POPDC3, PPL, TIAM2, ID2, PRDM6, PLPP2, IGHV1OR21-1, GIPC3, OR2Z1, RHOU, MYCBP2, NBEAL1, STEAP1B, SRPX, PTGER4,
BICC1, FIBIN, GPC4, ELF4, RAC2, RPS6, CAPG, UTS2B, GMCL1, CLIP4, FAM228A, SPRY2, ATP5F1EP2, REPS2, RSRP1, HTRA1, SIPA1L2, CASP4, NECTIN3, RHBDF1, NAA20, TLE5, PRSS35, ADAMTS3, PRSS12,
PRSS3P2, TPSAB1, SEL1L3, GAB3, PDE1C, JUNB, NDRG1, EEF1AKMT3, ITPRIPL2, PRPF3, AEBP2, ACSL1, PPARG, TRIB2, ARRDC2, HPRT1, KRT12, CD3E, KLF5, ARHGEF3, LBX2, SHFL, CPA6, EMP2, MORC4,
SBSN, JPH3, MBD2, ARG1, SLC17A7, LAMA2, DOK5, SLC5A3, CFH, PRNP, PRSS2, ELAPOR1, KLRK1, CSNK1G1, EEF2, CBFB, PTGS1, MIR215, GPD1L, TAS2R3, TNFAIP2, CSMD3, RBFOX3, TENM1, SCEL,
LZTS1, SERPINE2, TRIP10, CREB3L1, RRAGC, DIO1, TMPRSS11A, HIF3A, CATSPERB, PMAIP1, OR2T5, LMBR1, THBS4, GPER1, AHNAK2, DDX27, CEP295NL, FAM43A, REL, HOXD11, SHTN1, ATP10D, KCNJ5, PRELID3B, CDH12,
PHKG1, FOSL2, POPDC1, MZT2B, LRP5, KLF10, VAT1, PEX5L, TTLL3, TAS2R43, PCID2, CRYBG1, TCAF2C, OR1P1, PTPN3, RAB3A, PQBP1, EGR2, ITGA10, HLA-DQA1, USE1, PTPRC, EPYC, GAREM1, COL6A2,
GSTM2, LIFR, BLVRB, CH25H, OR3A1, GRM4, KRTAP10-1, EPHA7, MROH6, BDKRB1, PTGIR, OR10H5, VWC2, CFL2, LAMC1, GDF15, GREM2, H1-0, P4HA1, TBX21, HOXD13, HRK, NFIC, ACTC1, SSBP4,
PIEZO1, KLHL15, BMP4, LAYN, SNORD82, OR2T29, CSPP1, PXK, CHRNA6, CLCNKA, MIR218-2, IL22RA2, HFE, FBXO9, COL16A1, TTN, MAP3K15, RIT1, REEP3, STAT3, FXYD2, IFRD1, FGF1, SNX32, CHRNA1,
RPL5, CCDC8, SNX31, PRSS40A, GABRD, CD59, MEP1B, ADAMTSL3, CCR5, MCTP1, DAAM2, NFIB, SERINC1, MED23, SNX30, KLRC1, ARHGAP23, LRP1B, KLF16, MIR664B, PAFAH1B1, ITGA1, AGTR2, FUCA1, HINT1,
MAP4, SASH1, TFE3, EPB41L4A, ASPHD1, AKAP17BP, TAS2R33, ANKH, AHR, PCDH7, KLHL8, AQP7B, PJA2, CDA, EGFR, HOXA11, CLK3, MID2, ELN, NOB1, COL5A1, FBXO44, ITLN2, RASSF1, SHROOM4,
OR5L1, VWDE, MEOX1, FBXL8, IGFBP3, COL6A1, ELOVL1, FBXW7, PRPS2, NKRF, MIR323A, NMI, CORIN, IFI44, CHRNB1, RARB, PIWIL4, NEK6, MAFB, CLEC7A, LTK, PPP1R1C, SVIL, RNF19A, NAF1,
UBE2A, RCN3, CDCP1, PLEC, CMAHP, ECHDC2, SCARA5, SESTD1, IGHV1-45, ATP4A, AQP7P3, ASS1, HLA-DMA, IFI44L, TMTC1, CFHR2, FAM20C, SNTB1, CDKL5, CHSY1, PPP3CB, PIGA, RBM44, NEGR1, GARNL3,
DISC1, GBP2, CLEC4A, RAPGEF1, CNTNAP1, CD22, PDE4DIP, CLEC2D, SAMD9L, UBAP2L, IL6ST, CRYZL2P, SH3TC1, ADAMTS10, NPAS1, RAB11FIP1, SDCBP2, SNRPG, LANCL3, HLX, METAP2, ZNF670, NIBAN1, BAD, FRG2C,
APOD, GRM7, OR2A7, PRSS40B, MIR503, PRPF39, KLHL13, FZD1, KCNA2, EMILIN1, OR10H1, AGAP1, SEMA3A, PIK3C2G, TRPS1, ODAPH, ADAMTS4, LAT, MIR222, MSANTD3, CREBRF, SLC9A9, GMDS, MAP3K1, CAMKK1,
TAS2R30, IDUA, PPP1R15A, LRRFIP1, ITGA5, CD248, SPHKAP, USP29, PRKACA, RPL15, SYF2, CHRNA3, NRK, HMGCLL1, FBXO31, RPL39, MIR145, PRKCH, SMARCA2, SNTB2, GABRR1, NTAN1, MXD1, TBXA2R, DOCK5,
RPL32, UPK1A, CEP170B, SPTLC3, CDC50B, GRP, SNAPC2, GMCL2, IGHV1-2, PDE6G, IL6R, MOSPD2, SNTG1, EMC2, MCOLN3, GAP43, SERTAD2, CCL28, ARFGEF3, OR10P1, TM2D1, SULT1A2, ADGRE5, THG1L, ARHGEF2,
ABCA6, EPHX1, SNAI2, PRF1, OR2F1, COL19A1, NEK7, KCTD9, SND1, DSEL, SIGLEC5, FGF2, TAS2R46, S100A11, MIR221, IGHV1-38-4, MSC, SIGIRR, PRRX2, HNMT, MYL9, CLCF1, SH3GLB1, ACAN, RNFT1,
ACOT11, SERPINH1, PTGS2, SLC25A43, RSPO2, ABCB5, GPRIN3, MICA, RASGEF1B, RPL36AL, COL4A2, ANGPTL2, CYP1B1, ARSI, ATP2B1, MYO1D, OLFML2A, SH3BP2, BMP1, GPR52, FNDC4, RGS9BP, CNPY1, KCND1, VIT,
USP9X, ADRB3, PCK1, JAG2, SMAGP, CORO1A, MAP2K3, AREG, IYD, MSN, STEEP1, KCNG1, PURA, TAS2R19, KIDINS220, ISL1, SLC5A8, FAS, SORCS2, EBF2, LDHA, HCAR3, SLC35G3, SP110, KDM7A,
TENT2, KANK2, NFATC4, EPHA5, IQSEC2, ARHGEF5, SEMA3C, IFIT3, IGHV1-3, OLFML2B, BEX4, NFIA, SLC66A3, IRF6, MYADM, COL1A1, PLOD1, CD44, ABCB9, GBP3, SH3BP5, INSIG2, GPR37, MITF, ASB6,
P4HA2, VIM, FCGR2B, RARA, SCN11A, OR4X2, VCAN, PLCB1, ALG13, CARMN, WNK4, CDH3, TYRP1, RGS2, KRT82, OR2F2, OR10H2, GM2A, RYBP, SMAD6, TTC27, PFKP, MRPS30, EMP3, PM20D2,
ITPRID2, MIR494, CREB5, ECRG4, TCEAL7, ST3GAL5, TAS2R36, HIPK3, PRKCZ, SUN1, SYNJ2, RNF217, MAGEB2, ME1, PARVB, ANGPTL4, TCEA3, TMEM130, ADRA1A, COXFA4L2, PLK2, PPIL3, ST8SIA4, SNCAIP, GSTM4,
LOXL2, IGHV1OR15-1, EIF3E, PPP3CA, LY6E, SLC19A3, HSPB1, RIOX2, POLD4, SYNM, ZNF248, PPEF1, SEPTIN6, EGR3, CXCL16, SAT2, IGHV1-18, FKBP9, RBMS1, NUDT4, GRIK1, THSD7B, PLXDC1, KAT2B, PELO,
RAP1B, TLL1, TUBA4A, TSLIG3C, ADM, IGHV1-69-2, CD81, CYP2E1, IGHV1-58, OR2A12, OGN, SPACDR, DACT1, TLR5, FGF5, PARVG, M1AP, TLE2, SHE, PATJ, MIR138-1, PRRG1, HMBOX1, RGS4, NFKBIA,
OR51E1, SEC61G, EDEM1, PDLIM4, HAND2, SPON2, RAB12, CNTROB, SIGLEC14, SERPINB6, MYBPH, TAP2, ANTXR2, PTH1R, IRAK3, HSF4, ID1, HSD17B11, CCDC32, CBFA2T3, DLG4, IFI30, FMOD, SERPINE1, OLFML3,
COL9A2, SULT1A4, ANG, DPY19L2P1, LAMB1, HERC3, CHRNB4, CD5L, GPR174, PYGL, MFSD6, SEMA3E, NUPR1, NSMCE2, LDLRAD4, B2M, CUL4B, FSCB, PLSCR4, LRMDA, CDC25B, CFHR1, PLCL1, STAC2, NPTXR,
NAB2, ZFX, CCDC122, SPACA6, MYBPC2, HCLS1, GBP1, KRTAP10-10, MIR377, TAP1, PRSS3, IVL, MAP3K21, BPIFA3, GNRH1, TPBG, PAX9, ZFC3H1, ZNF25, MACO1, CCIN, ACP5, ENG, GSTM1, CNN3,
ARHGAP26, ATP6V1C1, SCTR, ENTPD4, RERGL, HSPA1A, ASPN, NDEL1, TGFB1I1, CRYBG3, ITLN1, MEDAG, ZNF804B, MAP1LC3A, MAS1, SRP54, GPNMB, PDE3A, MTMR11, PLEKHA4, A2M, PRUNE2, PIM3, WNT11, SP6,
GAL3ST1, IGHV1-8, OR1D5, RXRG, SOCS5, CILP2, SPOCK1, ZNF580, MYOG, EHD2, ARAP2, ADTRP, NPTN, JAZF1, MIR4435-2HG, PTGER2, NUMBL, CLEC14A, CDKN2A, MYL1, ADAMTS17, OR2A42, TPSB2, USP6, CACNA1A,
LYRM9, TBX5, DNASE2, MAP3K5, HLA-DQA2, EDN3, BCL2, CPXM2, SNRPGP15, GRIK3, JCAD, PTHLH, ADAMTSL1, F2RL2, IGHV1-69, RBCK1, WASHC4, FAM209B, DNAJC3, NDST3, CFAP45, ATL3, RAB11FIP5, ANGPTL1, ANKRD37,
SH3KBP1, RFX8, KRTAP15-1, GPR149, NRIP2, AP1G2, SPATA20, TMEFF1, PATL1, TPT1P8, FABP3, ANXA3, RNASEL, ATXN1, FBXO17, MRC2, EVA1A, COL3A1, KLF6, KLF4, TAS2R45, S100A4, MLIP, EPAS1, GATA3,
TBX15, SERPINI1, KRTAP10-3, ARFGEF1, IGHV1OR15-9, JMJD6, PTPRM, TPT1, PDE8A, NR3C1, RAP1A, PINK1, MIR204, AKAP17A, SMAD9, TRIB1, ATF5, VMP1, RAB3IL1, KRTAP10-11, PLXNA4, HIP1, KLRC4, TCEAL5, REN,
DPYSL3, MAFG, RHCE, COL24A1, RPS8, ABI3BP, STAMBPL1, PHF1, UNC5B, TMEM87B, RAMP2, AOPEP, SLITRK6, PLOD3, BACH1, ANKAR, AGAP2, ITGBL1, INSL3, ANXA1, FERMT2, FZD8, KRTAP10-4, SH2D4A, IGHV1-69D,
AKAP13, SGK2, NLRC5, ATP5F1E, TMEM255A, KRTAP10-5, TIMP1, FAM20A, MIR23A, MARCHF11, UST, PXDC1, VDR, FGF11, ZBTB33, MPZL2, ACSS3, NEB, COL4A1, AQP3, RSL1D1, DKK3, GID4, PDC, SSMEM1,
SPINT1, RASD2, IL17RA, ANGPT1, OGDHL, CCKAR, MAML2, MGP, ATP6V0E1, IGHV1-24, PNOC, YES1, FCGR2A, SLC10A4, SYNE3, HSPB6, TBC1D15, TRIB3, SFXN3, AFF4, ALDH1A1, CYBRD1, NFIX, ALDH1A3, NR4A1,
FBXL3, PTGES, IGF2, SEC16B, SMS, CCND3, TBX18, RUNX1, TAS2R20, KRTAP10-8, BRDT, BHLHE40, TMTC2, FUNDC1, MIR27A, STEAP1, RAP1GAP, CLK4, ARHGAP31, PLXND1, FOS, SULT1E1, BMPR2, KLHL21, IGHV1-46,
MLANA, HNF4G, TNS2, GABRB1, MNDA, HHIPL1, ZNF185, SCAMP1, CCN3, RPS7, COL6A3, MMP16, CMYA5, POC1B-GALNT4, PDE4D, PLEKHH2, POLA1, TNC, ARHGEF6, OCA2, DMP1, MMP14, INS, CARD19, COPZ2,
UNC5C, ARHGAP36, RHD, IQGAP1, TAOK3, PCGF1, MACC1, NIBAN2, DISP1, PPP1R3D, EMCN, UBXN6, DCHS2, PITX2, SLCO4A1, CAVIN3, LRP1, FHL1, ODAD2, CTHRC1, MRPS6, CAVIN1, LGR5, PDE6H, ZFP36,
CDH15, PCOLCE, HOXD9, RALB, DLG2, HSD17B13, CDC42, MSS51, ICAM5, KLRD1, STARD13, ITIH5, CD36, TRPM7, SMAD7, RNASE4, HEY2, SGK1, OR52R1, DGKK, MLKL, AQP1, MATN2, TFRC, KLRC2,
ANKZF1, SQSTM1, KLHL41, AGT, POSTN, FN1, USP36, LMNA, TAS2R31, SULT1A3, CBLN3, XCL2, CCNL1, NPR3, ADGRE2, GNAS, CYSTM1, CYSLTR2, TMEM140, KCNAB2, ARSJ, OR1D2, KCNIP4, BOC, RPL37AP8,
TAS2R4, OR52N2, SLC35G4, MIRLET7A2, MIR136, SYT17, PRDX4, MALL, GTF2H1, PRKAR1B, AQP7, NWD2, EDN2, MET, CDH1, TMEM26, BIN1, MELTF, NRN1, DKC1, EIF4A1, NPDC1, PCNX2, HM13, LRP10,
FAM3C, CD274, FAM209A, MEF2A, SMIM20, DIPK2A, TLCD4, ZDHHC9, UNC5D, GFOD1

Gene set: Genes Up-Regulated In Expression In HD109i.1 NSCs From HD Patient Vs NSCs From Healthy Controls GSE37517
Study: GSE37517
